Set: AE-79-LG46_10uM
Species: Homo sapiens
Database: Harmonizome dataset NIBR DRUG-seq U2OS MoA Box Gene Expression Profiles
Description: Dose=10uM, Gepirone (Novartis, 55191)
Link: https://pubchem.ncbi.nlm.nih.gov/compound/55191
Set type: drug perturbation
Association: gene-drug perturbation associations by differential expression of gene following drug perturbation
Measurement: gene expression by RNA-seq

Increased expression (3):
- RPS27 (ribosomal protein S27)
- RHOG (ras homolog family member G)
- TMEM258 (transmembrane protein 258)

Decreased expression (6):
- CD40 (CD40 molecule)
- VMP1 (vacuole membrane protein 1)
- TMED3 (transmembrane p24 trafficking protein 3)
- DR1 (down-regulator of transcription 1)
- NAA40 (N-alpha-acetyltransferase 40, NatD catalytic subunit)
- ATIC (5-aminoimidazole-4-carboxamide ribonucleotide formyltransferase/IMP cyclohydrolase)
